Doxorubicin (hydrochloride)_LoVo
Homo sapiens, Harmonizome dataset Tahoe Therapeutics Tahoe 100M Perturbation Atlas

Doxorubicin (hydrochloride) perturbation in LoVo cell line (Tahoe Therapeutics)

Set type: drug perturbation
Association: gene-drug perturbation associations by differential expression of gene following drug perturbation
Measurement: gene expression by RNA-seq

Increased expression (100):
MDM2 EEF2 HSP90B1 ARIH1 CANX GDF15 P4HA1 PCBP2 ZSWIM6 TAF1D ZC3HAV1 MAST4 RBPJ HDLBP BRD2 ERO1A CSNK1G1 HSPA5 ZCCHC7 ASCC3 MED13L PLK2 REV3L LRRC1 TTC3
KDM3A KMT2C YBX3 MYO6 SLC7A11 POLH SRPK2 MLEC LARGE1 TNFRSF10B RAB3GAP1 DDB2 GAPDH GFPT1 ATF3 ASTN2 MORF4L2 SEC31A P4HB GCC2 KDM4B OGA HSPA8 JMY NDRG1
LRRC23 FRMD5 POLR2A ZFAND3 WAC ARID4B PPP6R3 SMAD3 RNMT EIF4G2 GOLGA4 PIK3C2A PPP1R15A SRP54 CALR TEAD1 SQSTM1 EIF4A2 IARS1 RSRC2 FBXO22 FUS HNRNPA1 GOLGB1 EEF1A1
XPC RPL3 MON2 XPO1 NIPBL TRPM7 UBC KIF26B INTS6 STK17A HLA-E BRWD1 CLTC SPAG9 CTNNA1 OSBPL3 APAF1 IRF1 LOC102724023 NAP1L4 COPB2 SUCO AHCYL1 HBP1 FMNL2

Decreased expression (100):
GPRC5A, FLNB, PDE4D, EPS8, PKP2, THSD4, PRSS3, PTPRR, TBL1XR1, AKAP13, STAT1, ITGA2, ABHD17C, ITGA6, MYO1E, CD55, FOXO1, TBC1D8, PPARG, FOXP1, RPS6, PLAC8, CDC42BPA, P3H2, VCL,
SLCO1B3, ANXA11, MX1, TPT1, KCNK1, TRIM2, LRBA, IMMP2L, LRRFIP1, PRELID2, PCDHB16, ANXA2, KLF3, RHPN2, SLC12A2, MYOF, SPON1, TSPAN8, SH3RF2, PPP3CA, NT5C2, KRT8, RPL35A, RPS12, RPL9,
EIF2AK2, WWC1, CALB1, RAD51B, MYO1D, C6orf132, SERPINB1, ARHGAP26, BAIAP2L1, TNRC18, FERMT1, SH3RF1, TXNRD1, YWHAZ, RPL37A, PLSCR1, RPS17, KLF6, CCSER1, TLN2, ACTN4, RIGI, MAML2, PTPRK, ITPRID2,
SP100, PARP14, PELI1, MX2, MICAL2, EXOC4, RPLP2, SLC35A3, SNX9, DDX60L, CENPF, TNFRSF21, ALCAM, WWOX, TPM1, RPS3, RPLP1, PDE8A, RPS27A, LAMA4, ATP10B, FHIT, BCL2L1, ABHD2, PTPN12
